# CPC006 A375 6H-mln4924-11.1

Organism: Homo sapiens
Source: Enrichr library LINCS L1000 Chem Pert
Set type: genes differentially expressed after treatment with a drug or compound
Resource: https://clue.io/

Up-regulated or higher (54):
- RBFOX1 (RNA binding fox-1 homolog 1)
- BHLHE40 (basic helix-loop-helix family member e40)
- CDC42 (cell division cycle 42)
- DLGAP2 (DLG associated protein 2)
- APEH (acylaminoacyl-peptide hydrolase)
- PLA2G2E (phospholipase A2 group IIE)
- SEC61A2 (SEC61 translocon subunit alpha 2)
- FN1 (fibronectin 1)
- HSPH1 (heat shock protein family H (Hsp110) member 1)
- STXBP1 (syntaxin binding protein 1)
- PRCP (prolylcarboxypeptidase)
- PKP3 (plakophilin 3)
- PMAIP1 (phorbol-12-myristate-13-acetate-induced protein 1)
- SNTB2 (syntrophin beta 2)
- CCKBR (cholecystokinin B receptor)
- CMAS (cytidine monophosphate N-acetylneuraminic acid synthetase)
- AHCYL2 (adenosylhomocysteinase like 2)
- ELAVL2 (ELAV like RNA binding protein 2)
- RFX5 (regulatory factor X5)
- MELK (maternal embryonic leucine zipper kinase)
- UBE2C (ubiquitin conjugating enzyme E2 C)
- CLDN11 (claudin 11)
- PLS1 (plastin 1)
- C11orf71 (chromosome 11 open reading frame 71)
- SMNDC1 (survival motor neuron domain containing 1)
- OGT (O-linked N-acetylglucosamine (GlcNAc) transferase)
- SNX3 (sorting nexin 3)
- PTK2B (protein tyrosine kinase 2 beta)
- SYNGR3 (synaptogyrin 3)
- AURKA (aurora kinase A)
- ENC1 (ectodermal-neural cortex 1)
- BIRC2 (baculoviral IAP repeat containing 2)
- MACF1 (microtubule actin crosslinking factor 1)
- DICER1 (dicer 1, ribonuclease III)
- FHL2 (four and a half LIM domains 2)
- GRN (granulin precursor)
- ARL4A (ARF like GTPase 4A)
- MTERF3 (mitochondrial transcription termination factor 3)
- CCDC144A (coiled-coil domain containing 144A)
- EHD2 (EH domain containing 2)
- HSP90B1 (heat shock protein 90 beta family member 1)
- AMZ2 (archaelysin family metallopeptidase 2)
- ASB4 (ankyrin repeat and SOCS box containing 4)
- ITGB3 (integrin subunit beta 3)
- ASRGL1 (asparaginase and isoaspartyl peptidase 1)
- HLTF (helicase like transcription factor)
- PAGR1 (PAXIP1 associated glutamate rich protein 1)
- ADRA1A (adrenoceptor alpha 1A)
- ECHDC1 (ethylmalonyl-CoA decarboxylase 1)
- IGHM (immunoglobulin heavy constant mu)
- KPNA6 (karyopherin subunit alpha 6)
- IL16 (interleukin 16)
- COLGALT2 (collagen beta(1-O)galactosyltransferase 2)
- APBB2 (amyloid beta precursor protein binding family B member 2)

Down-regulated or lower (24):
ADAMTS7 ALG12 ANGPT2 ATF7IP CALU CCL19 CD27 CYP3A43 EBP EI24 GPATCH8 GRM8 HLA-DRA IMPDH1 L1CAM L1TD1 MYO10 PBX1 PCM1 PMEPA1 RAB3GAP2 SH3BP5 TMEM230 ZNF83
